# LJP006 MCF10A 3H-torin-1-10

Organism: Homo sapiens
Source: Enrichr library LINCS L1000 Chem Pert
Set type: genes differentially expressed after treatment with a drug or compound
Resource: https://clue.io/

Up-regulated or higher (82):
- KLF6 (KLF transcription factor 6)
- PTK2 (protein tyrosine kinase 2)
- NEAT1 (nuclear paraspeckle assembly transcript 1)
- STX1A (syntaxin 1A)
- PEG3 (paternally expressed 3)
- KIF14 (kinesin family member 14)
- MAGEA6 (MAGE family member A6)
- MYH11 (myosin heavy chain 11)
- HLA-E (major histocompatibility complex, class I, E)
- MTMR11 (myotubularin related protein 11)
- TSC22D3 (TSC22 domain family member 3)
- H1-10 (H1.10 linker histone)
- CHIC2 (cysteine rich hydrophobic domain 2)
- KRT81 (keratin 81)
- AKAP13 (A-kinase anchoring protein 13)
- NUPR1 (nuclear protein 1, transcriptional regulator)
- DSP (desmoplakin)
- TLE1 (TLE family member 1, transcriptional corepressor)
- OSBPL1A (oxysterol binding protein like 1A)
- CCNG2 (cyclin G2)
- TRPS1 (transcriptional repressor GATA binding 1)
- CYTH1 (cytohesin 1)
- KLHL21 (kelch like family member 21)
- CYB561 (cytochrome b561)
- MAF (MAF bZIP transcription factor)
- GPX4 (glutathione peroxidase 4)
- CLC (Charcot-Leyden crystal galectin)
- PCK1 (phosphoenolpyruvate carboxykinase 1)
- KLF9 (KLF transcription factor 9)
- KLF4 (KLF transcription factor 4)
- MGP (matrix Gla protein)
- NEFL (neurofilament light chain)
- HOXA5 (homeobox A5)
- SYNE2 (spectrin repeat containing nuclear envelope protein 2)
- VCAM1 (vascular cell adhesion molecule 1)
- HERPUD1 (homocysteine inducible ER protein with ubiquitin like domain 1)
- KCNK1 (potassium two pore domain channel subfamily K member 1)
- C7 (complement C7)
- GADD45A (growth arrest and DNA damage inducible alpha)
- AHNAK (AHNAK nucleoprotein)
- NUAK1 (NUAK family kinase 1)
- FGFR3 (fibroblast growth factor receptor 3)
- TSPO (translocator protein)
- VNN1 (vanin 1)
- CHI3L1 (chitinase 3 like 1)
- RGS1 (regulator of G protein signaling 1)
- AKR1B10 (aldo-keto reductase family 1 member B10)
- MAFB (MAF bZIP transcription factor B)
- RGS2 (regulator of G protein signaling 2)
- PAWR (pro-apoptotic WT1 regulator)
- NBPF10 (NBPF member 10)
- EFEMP1 (EGF-like fibulin extracellular matrix protein 1)
- DDIT3 (DNA damage inducible transcript 3)
- CBLB (Cbl proto-oncogene B)
- GADD45B (growth arrest and DNA damage inducible beta)
- GPM6B (glycoprotein M6B)
- DLK1 (delta like non-canonical Notch ligand 1)
- HMOX1 (heme oxygenase 1)
- PLCG2 (phospholipase C gamma 2)
- GBP2 (guanylate binding protein 2)
- MAGEA3 (MAGE family member A3)
- DEPP1 (DEPP autophagy regulator 1)
- CIRBP (cold inducible RNA binding protein)
- FABP4 (fatty acid binding protein 4)
- CDKN1B (cyclin dependent kinase inhibitor 1B)
- MGAT4B (alpha-1,3-mannosyl-glycoprotein 4-beta-N-acetylglucosaminyltransferase B)
- N4BP2L2 (NEDD4 binding protein 2 like 2)
- ARID5B (AT-rich interaction domain 5B)
- CHI3L2 (chitinase 3 like 2)
- SKAP2 (src kinase associated phosphoprotein 2)
- STAR (steroidogenic acute regulatory protein)
- SLC7A7 (solute carrier family 7 member 7)
- HBP1 (HMG-box transcription factor 1)
- CYP1B1 (cytochrome P450 family 1 subfamily B member 1)
- DCN (decorin)
- AZGP1 (alpha-2-glycoprotein 1, zinc-binding)
- BTG1 (BTG anti-proliferation factor 1)
- AKR1C2 (aldo-keto reductase family 1 member C2)
- NR3C1 (nuclear receptor subfamily 3 group C member 1)
- PRG2 (proteoglycan 2, pro eosinophil major basic protein)
- NPIPA1 (nuclear pore complex interacting protein family member A1)
- SLC35F2 (solute carrier family 35 member F2)

Down-regulated or lower (56):
- ADRB2 (adrenoceptor beta 2)
- AREG (amphiregulin)
- ASS1 (argininosuccinate synthase 1)
- BAG2 (BAG cochaperone 2)
- CCN1 (cellular communication network factor 1)
- CCND1 (cyclin D1)
- CCR7 (C-C motif chemokine receptor 7)
- CDC25A (cell division cycle 25A)
- CEACAM5 (CEA cell adhesion molecule 5)
- COL5A2 (collagen type V alpha 2 chain)
- CP (ceruloplasmin)
- CYP4B1 (cytochrome P450 family 4 subfamily B member 1)
- DNAJC12 (DnaJ heat shock protein family (Hsp40) member C12)
- DUOX2 (dual oxidase 2)
- EGR1 (early growth response 1)
- EGR3 (early growth response 3)
- EID1 (EP300 interacting inhibitor of differentiation 1)
- ELK3 (ETS transcription factor ELK3)
- ESR1 (estrogen receptor 1)
- FASTKD5 (FASTK mitochondrial RNA regulator 5)
- FEZ1 (fasciculation and elongation protein zeta 1)
- FOS (Fos proto-oncogene, AP-1 transcription factor subunit)
- FOSL1 (FOS like 1, AP-1 transcription factor subunit)
- FUT4 (fucosyltransferase 4)
- GRWD1 (glutamate rich WD repeat containing 1)
- GSPT2 (G1 to S phase transition 2)
- HBEGF (heparin binding EGF like growth factor)
- HMGA2 (high mobility group AT-hook 2)
- HOXA10 (homeobox A10)
- HSPA1A (heat shock protein family A (Hsp70) member 1A)
- IER2 (immediate early response 2)
- IL1A (interleukin 1 alpha)
- IL1B (interleukin 1 beta)
- IL27RA (interleukin 27 receptor subunit alpha)
- ITGA4 (integrin subunit alpha 4)
- KCNJ15 (potassium inwardly rectifying channel subfamily J member 15)
- KCNJ16 (potassium inwardly rectifying channel subfamily J member 16)
- MAPK1IP1L (mitogen-activated protein kinase 1 interacting protein 1 like)
- MAT2A (methionine adenosyltransferase 2A)
- NAT1 (N-acetyltransferase 1)
- PELO (pelota mRNA surveillance and ribosome rescue factor)
- PHLDA1 (pleckstrin homology like domain family A member 1)
- PHLDA2 (pleckstrin homology like domain family A member 2)
- POLR1C (RNA polymerase I and III subunit C)
- PRPF4 (pre-mRNA splicing tri-snRNP complex factor PRPF4)
- RANBP6 (RAN binding protein 6)
- RRS1 (regulator of ribosome synthesis 1)
- SERPINB2 (serpin family B member 2)
- SLC39A8 (solute carrier family 39 member 8)
- SLC43A3 (solute carrier family 43 member 3)
- SORL1 (sortilin related receptor 1)
- SPAG4 (sperm associated antigen 4)
- THY1 (Thy-1 cell surface antigen)
- TRIM32 (tripartite motif containing 32)
- TSPAN12 (tetraspanin 12)
- UTP3 (UTP3 small subunit processome component)
